ERCC6L2
Homo sapiens, CM4AI KOLF21J CRISPRi Gene Perturbation Atlas, Harmonizome

Up-regulated genes (218):
ACSM4, ADCK2, AGR3, ALX4, AMBP, AMIGO1, ANGPTL8, ANXA5, APCDD1L, AQP6, ASAH2, ASB9, ATG4B, ATOH7, ATP13A1, ATXN1L, BAIAP3, BHLHA9, C11orf87, C16orf96, C17orf113, C9, CA6, CACNG1, CALML5,
CD33, CD8B, CDH19, CES4A, CFAP97D1, CHCHD7, CHDH, CHRD, CIBAR2, CIMIP7, CLEC19A, CLTC, CNOT3, COL21A1, COL7A1, COX6A2, CRIPTO, CRYBB2, CRYGA, CSNK2A2IP, CXCL14, CYP2D6, DEFB134, DGAT2L6, DGCR6L,
DLK2, DMRTC1, DNAJB13, DNTT, DPEP2, EFCAB9, EFCC1, EIF2S3B, ELF4, EMP1, EPPIN, ERAS, FAM216B, FAU, FCER1G, FGFBP1, FKBP1C, FMO3, FOLR1, FOXP4, FOXS1, GBP4, GFI1, GGNBP2, GJA4,
GOLGA8R, GOT2, GPATCH1, GPR62, GRAP2, GRK1, GSTA1, GYPB, H2AC16, H2BC1, HAPLN2, HBD, HCRTR2, HIVEP1, HLA-DQA1, HMGXB3, HS3ST6, HTR3C, IFNE, ISLR2, ISX, KBTBD2, KCMF1, KCND1, KCNJ4,
KHSRP, KLF2, KLHDC1, KLHL2, LAMP5, LMO1, LRRC57, LRRC71, LRTM2, LRTM3, LVRN, LYZ, LYZL6, MAGED4B, MAGIX, MAP3K6, MC5R, MOV10L1, MPC1, MS4A4E, MUCL1, MYEOV, NARS1, NKPD1, NLRP14,
NOMO1, NPHS2, NR4A3, NRGN, NSA2, NUMBL, NUPR1, NUTM2B, NXPH4, OLFML1, OR14A16, OR52A5, OR52P1, OR9A2, OTOP1, PATE2, PAX5, PCDH8, PCDHB13, PCDHB4, PCDHGA12, PCDHGA3, PEAR1, PGBDF, PGPEP1,
PHACTR3, PLA2G2C, PLAC8, PLGLB1, PLPP3, PNMA5, POLK, POMK, PPY, PRM2, PROX2, PROZ, PRPH, PRRC1, PTPRH, PVRIG, RAB40A, RBBP8NL, RBP7, REP15, RNF128, RNF169, ROPN1B, ROPN1L, RORC,
RSRC1, RUMY3, SBK3, SCN3A, SDR42E2, SERPIND1, SERPINE1, SERTM2, SFXN3, SH3BP1, SLA, SLC25A45, SLC35G5, SMIM28, SMPX, SOX1, SPDEF, SPMIP10, SRD5A2, SSU72, SUN3, SUPV3L1, TACR2, TFF3, THRSP,
THTPA, TLE7, TLR5, TMEM132E, TMEM184C, TREX2, TRH, TRPC5OS, TYW1B, UBE2U, UGT1A10, UNC5A, WNT9B, ZMYND15, ZNF471, ZNF48, ZNF541, ZNF99
